Organism: Homo sapiens
Source: Enrichr library LINCS L1000 Chem Pert
Set type: genes differentially expressed after treatment with a drug or compound
Resource: https://clue.io/

Up-regulated or higher (16):
- MELK (maternal embryonic leucine zipper kinase)
- CSH1 (chorionic somatomammotropin hormone 1)
- FZD1 (frizzled class receptor 1)
- HSPH1 (heat shock protein family H (Hsp110) member 1)
- DENR (density regulated re-initiation and release factor)
- WSB2 (WD repeat and SOCS box containing 2)
- INPP1 (inositol polyphosphate-1-phosphatase)
- WNT7A (Wnt family member 7A)
- GAR1 (GAR1 ribonucleoprotein)
- AOX1 (aldehyde oxidase 1)
- IGHM (immunoglobulin heavy constant mu)
- DNAH3 (dynein axonemal heavy chain 3)
- PHGDH (phosphoglycerate dehydrogenase)
- WNT6 (Wnt family member 6)
- MNAT1 (MNAT1 component of CDK activating kinase)
- SOX11 (SRY-box transcription factor 11)

Down-regulated or lower (13):
ID3 ITCH ITGA2 ID4 PPP6R1 PGGT1B ITPR1 TMEM161A ZNF783 IDUA SLC29A1 ATP6V0A1 NPAS2

Gene set: CPC008 HT29 6H-cvf-csc-7 brd-a32595718-10.0
